Organism: Homo sapiens
Source: Harmonizome dataset CMAP Signatures of Differentially Expressed Genes for Small Molecules
Set type: small molecule perturbation
Association: gene-small molecule associations by differential expression of gene following small molecule perturbation
Measurement: gene expression by microarray

Increased expression (99):
- ABHD2 (abhydrolase domain containing 2, acylglycerol lipase)
- ACKR5 (atypical chemokine receptor 5)
- ADPRM (ADP-ribose/CDP-alcohol diphosphatase, manganese dependent)
- AP3D1 (adaptor related protein complex 3 subunit delta 1)
- APBA2 (amyloid beta precursor protein binding family A member 2)
- ARIH2 (ariadne RBR E3 ubiquitin protein ligase 2)
- BAX (BCL2 associated X, apoptosis regulator)
- BBLN (bublin coiled coil protein)
- BCL11A (BCL11 transcription factor A)
- BPHL (biphenyl hydrolase like)
- BRAP (BRCA1 associated protein)
- C2orf68 (chromosome 2 open reading frame 68)
- CA6 (carbonic anhydrase 6)
- CEP162 (centrosomal protein 162)
- CLCN6 (Cl-/H+ antiporter 6)
- COPS8 (COP9 signalosome subunit 8)
- CRMP1 (collapsin response mediator protein 1)
- CYP17A1 (cytochrome P450 family 17 subfamily A member 1)
- DGLUCY (D-glutamate cyclase)
- DHRS9 (dehydrogenase/reductase 9)
- DHTKD1 (dehydrogenase E1 and transketolase domain containing 1)
- DND1 (DND microRNA-mediated repression inhibitor 1)
- EPHX1 (epoxide hydrolase 1)
- ETV1 (ETS variant transcription factor 1)
- FAM89B (family with sequence similarity 89 member B)
- FKBP9 (FKBP prolyl isomerase 9)
- FN1 (fibronectin 1)
- FSTL1 (follistatin like 1)
- FUZ (fuzzy planar cell polarity protein)
- GALNT2 (polypeptide N-acetylgalactosaminyltransferase 2)
- GBA1LP (glucosylceramidase beta 1 like, pseudogene)
- GGT1 (gamma-glutamyltransferase 1)
- GPRIN2 (G protein regulated inducer of neurite outgrowth 2)
- GRK3 (G protein-coupled receptor kinase 3)
- GSK3A (glycogen synthase kinase 3 alpha)
- H4C11 (H4 clustered histone 11)
- HTRA2 (HtrA serine peptidase 2)
- ICAM1 (intercellular adhesion molecule 1)
- IDH3G (isocitrate dehydrogenase (NAD(+)) 3 non-catalytic subunit gamma)
- IL1RAPL2 (interleukin 1 receptor accessory protein like 2)
- IL9R (interleukin 9 receptor)
- JRK (Jrk helix-turn-helix protein)
- KHSRP (KH-type splicing regulatory protein)
- KLF3 (KLF transcription factor 3)
- LDAF1 (lipid droplet assembly factor 1)
- LENEP (lens epithelial protein)
- LILRB3 (leukocyte immunoglobulin like receptor B3)
- LZTS3 (leucine zipper tumor suppressor family member 3)
- MAP4 (microtubule associated protein 4)
- MET (MET proto-oncogene, receptor tyrosine kinase)
- MINK1 (misshapen like kinase 1)
- MLYCD (malonyl-CoA decarboxylase)
- MMP19 (matrix metallopeptidase 19)
- N4BP1 (NEDD4 binding protein 1)
- NADK (NAD kinase)
- NCAPH2 (non-SMC condensin II complex subunit H2)
- NCR2 (natural cytotoxicity triggering receptor 2)
- NIPAL2 (NIPA like domain containing 2)
- NKIRAS2 (NFKB inhibitor interacting Ras like 2)
- OXLD1 (oxidoreductase like domain containing 1)
- PADI1 (peptidyl arginine deiminase 1)
- PAK4 (p21 (RAC1) activated kinase 4)
- PARD3 (par-3 family cell polarity regulator)
- PHACTR2 (phosphatase and actin regulator 2)
- PHF24 (PHD finger protein 24)
- PLEC (plectin)
- POLG (DNA polymerase gamma, catalytic subunit)
- PPP1R10 (protein phosphatase 1 regulatory subunit 10)
- PRELP (proline and arginine rich end leucine rich repeat protein)
- PRY (PTPN13 like Y-linked)
- PTDSS2 (phosphatidylserine synthase 2)
- RAB8B (RAB8B, member RAS oncogene family)
- RABL6 (RAB, member RAS oncogene family like 6)
- RARA (retinoic acid receptor alpha)
- RET (ret proto-oncogene)
- RETN (resistin)
- RETREG1 (reticulophagy regulator 1)
- RGS12 (regulator of G protein signaling 12)
- SCNN1A (sodium channel epithelial 1 subunit alpha)
- SDC2 (syndecan 2)
- SEMA4C (semaphorin 4C)
- SGSM2 (small G protein signaling modulator 2)
- SHARPIN (SHANK associated RH domain interactor)
- SLC39A1 (solute carrier family 39 member 1)
- SLC4A1 (solute carrier family 4 member 1 (Diego blood group))
- SPN (sialophorin)
- STAR (steroidogenic acute regulatory protein)
- TAS2R1 (taste 2 receptor member 1)
- TCF3 (transcription factor 3)
- TCF4 (transcription factor 4)
- TIMM22 (translocase of inner mitochondrial membrane 22)
- TM9SF4 (transmembrane 9 superfamily member 4)
- TRA (T cell receptor alpha locus)
- TSPAN32 (tetraspanin 32)
- TTLL4 (tubulin tyrosine ligase like 4)
- UBE3A (ubiquitin protein ligase E3A)
- UTP25 (UTP25 small subunit processome component)
- XAF1 (XIAP associated factor 1)
- ZNF783 (zinc finger protein 783)

Decreased expression (100):
- ABHD3 (abhydrolase domain containing 3, phospholipase)
- ACAP2 (ArfGAP with coiled-coil, ankyrin repeat and PH domains 2)
- ACYP1 (acylphosphatase 1)
- AGO2 (argonaute RISC catalytic component 2)
- ANKRD46 (ankyrin repeat domain 46)
- APPL1 (adaptor protein, phosphotyrosine interacting with PH domain and leucine zipper 1)
- ATAD2 (ATPase family AAA domain containing 2)
- ATXN2 (ataxin 2)
- BCL10 (BCL10 immune signaling adaptor)
- CDC7 (cell division cycle 7)
- CENPQ (centromere protein Q)
- CEP55 (centrosomal protein 55)
- CETN3 (centrin 3)
- CLDN15 (claudin 15)
- CLDND1 (claudin domain containing 1)
- CLPX (caseinolytic mitochondrial matrix peptidase chaperone subunit X)
- CPOX (coproporphyrinogen oxidase)
- CRTAP (cartilage associated protein)
- CSGALNACT2 (chondroitin sulfate N-acetylgalactosaminyltransferase 2)
- DCK (deoxycytidine kinase)
- DCPH1 (damage control phosphatase 1)
- DNAJB14 (DnaJ heat shock protein family (Hsp40) member B14)
- DPYD (dihydropyrimidine dehydrogenase)
- DYNC1LI1 (dynein cytoplasmic 1 light intermediate chain 1)
- E2F6 (E2F transcription factor 6)
- E2F8 (E2F transcription factor 8)
- EPS15 (epidermal growth factor receptor pathway substrate 15)
- EVL (Enah/Vasp-like)
- EXOSC9 (exosome component 9)
- FAM222B (family with sequence similarity 222 member B)
- FOXJ2 (forkhead box J2)
- GOLPH3L (golgi phosphoprotein 3 like)
- GPN3 (GPN-loop GTPase 3)
- GUSBP3 (GUSB pseudogene 3)
- ITGAV (integrin subunit alpha V)
- KIAA0753 (KIAA0753)
- LRCH3 (leucine rich repeats and calponin homology domain containing 3)
- LRIF1 (ligand dependent nuclear receptor interacting factor 1)
- LYZ (lysozyme)
- MCM10 (minichromosome maintenance 10 replication initiation factor)
- MED4 (mediator complex subunit 4)
- METTL18 (methyltransferase 18, RPL3 N3(tau)-histidine)
- MNS1 (meiosis specific nuclear structural 1)
- MORC3 (MORC family CW-type zinc finger 3)
- MRPL19 (mitochondrial ribosomal protein L19)
- MTG1 (mitochondrial ribosome associated GTPase 1)
- MYL12B (myosin light chain 12B)
- MYO5C (myosin VC)
- NFE2L2 (NFE2 like bZIP transcription factor 2)
- NHLRC2 (NHL repeat containing 2)
- OCEL1 (occludin/ELL domain containing 1)
- OGFRL1 (opioid growth factor receptor like 1)
- OSBPL11 (oxysterol binding protein like 11)
- OSTM1 (osteoclastogenesis associated transmembrane protein 1)
- PAK1IP1 (PAK1 interacting protein 1)
- PCTP (phosphatidylcholine transfer protein)
- PDCD5 (programmed cell death 5)
- PEF1 (penta-EF-hand domain containing 1)
- PIK3C2B (phosphatidylinositol-4-phosphate 3-kinase catalytic subunit type 2 beta)
- PNRC1 (proline rich nuclear receptor coactivator 1)
- PPIP5K2 (diphosphoinositol pentakisphosphate kinase 2)
- PRELID3B (PRELI domain containing 3B)
- PRPF39 (pre-mRNA processing factor 39)
- PTBP2 (polypyrimidine tract binding protein 2)
- QTRT2 (queuine tRNA-ribosyltransferase accessory subunit 2)
- RAB11FIP1 (RAB11 family interacting protein 1)
- RBM47 (RNA binding motif protein 47)
- RPP38 (ribonuclease P/MRP subunit p38)
- RPRD1A (regulation of nuclear pre-mRNA domain containing 1A)
- RSL24D1 (ribosomal L24 domain containing 1)
- RWDD3 (RWD domain containing 3)
- SCAF8 (SR-related CTD associated factor 8)
- SEH1L (SEH1 like nucleoporin)
- SMNDC1 (survival motor neuron domain containing 1)
- SPDL1 (spindle apparatus coiled-coil protein 1)
- STK39 (serine/threonine kinase 39)
- STXBP3 (syntaxin binding protein 3)
- STYXL1 (serine/threonine/tyrosine interacting like 1)
- TAF15 (TATA-box binding protein associated factor 15)
- TBL1XR1 (TBL1X/Y related 1)
- TBL3 (transducin beta like 3)
- TJP2 (tight junction protein 2)
- TMA16 (translation machinery associated 16 homolog)
- TMEM14A (transmembrane protein 14A)
- TMEM38B (transmembrane protein 38B)
- TOPORS (TOP1 binding arginine/serine rich protein, E3 ubiquitin ligase)
- TRMT1L (tRNA methyltransferase 1L)
- TSLIG2 (tRNA splicing ligase complex subunit 2)
- TVP23B (trans-golgi network vesicle protein 23 homolog B)
- UBE2NL (ubiquitin conjugating enzyme E2 N like (gene/pseudogene))
- UPF2 (UPF2 regulator of nonsense mediated mRNA decay)
- UPF3B (UPF3B regulator of nonsense mediated mRNA decay)
- URGCP (upregulator of cell proliferation)
- VPS39 (VPS39 subunit of HOPS complex)
- ZCCHC8 (zinc finger CCHC-type containing 8)
- ZEB2 (zinc finger E-box binding homeobox 2)
- ZNF124 (zinc finger protein 124)
- ZNF140 (zinc finger protein 140)
- ZNF217 (zinc finger protein 217)
- ZNF652 (zinc finger protein 652)

Gene list: etofylline-1409
